Gene list: CPC006 HA1E 6H-manumycin a-9.08
Species: Homo sapiens
Database: Enrichr library LINCS L1000 Chem Pert
Set type: genes differentially expressed after treatment with a drug or compound
Resource: https://clue.io/

Up-regulated or higher (165):
SOX11 IL17RC NCR3 ADH5 NR4A2 SOD2 UBE2C PHGDH PLSCR2 NQO2 ARSD GTF2E2 FN1 FOXC2 RREB1 PKLR BSPRY PAX4 ZBTB24 NPHP4 SLC30A10 C11orf71 PTBP2 MAP2K2 INO80B
ITM2B BCL6 SRC KCNA10 CLCNKB GAPDH AURKA MSX1 PSG3 CCND2 RFC5 CEP76 GUF1 HLA-DRA APMAP GNRHR NPEPL1 ADAMTS7 PTPN13 IGHM HSP90B1 DICER1 H4C4 RNF34 CNPY3
C5 GPRASP3 KRT4 TAPBPL NREP REEP4 KPNB1 GTF3C2 PRAMEF12 KCNA2 GJB3 AOX1 TOX4 ATG13 PRX RPL18 KHDRBS1 CCDC59 AKAP8L LAP3 KDM4C IMPG1 MCTP1 SERPINB3 PLXNB2
SPPL2B CD44 PRCP HDAC6 NPTX1 SYTL2 DTNB EN1 HUS1 PPP1CA SSTR3 YRDC IQCH SLC29A1 KAZALD1 ITGA10 ENDOU FBXO9 RASGRP2 MPP3 RFPL2 ARHGAP19 CD164 ZFAND5 TBC1D1
PTK2B ARHGAP33 MEIS3P1 TADA3 INSL6 PLXNA1 PPP1R14B HGD MELK ENPP1 RFX1 PLCE1 SPINK2 THRA MDN1 SNX3 ARL6IP1 KIAA0319 SERPINB13 LAMC3 CA4 KIF18B IL16 CCR9 PTMA
ZNF586 H2BC8 AMPH DSG2 MTMR7 ARHGAP35 PRAMEF11 HDGFL3 NPTN LHX1 CD93 INVS APOE ITGB3 REEP5 TCP10L3 ITPK1 ATP5MJ ANAPC13 RPA1 ATP2B3 DNAJB4 ITCH CPD MT1G
RBFOX1 OSBPL7 LAMA1 PTPRF LYST KIR2DL1 ACTB TANK FNBP1 HSPH1 BTF3P11 RIMS2 RAD50 CDC14B CDH3

Down-regulated or lower (37):
AKR1C1, APOC4, ARID5B, ARTN, ASGR1, B4GALT7, BABAM2, BUB1, CALCB, CAPN1, CCDC181, CD1E, CEP97, CLDN7, CPS1, CPS1-IT1, CTAG2, CTNND1, CYB5R2, DHRS2, ERG, EVA1B, GOLPH3, HDLBP, HSD17B12,
HSP90AA1, LIPA, MIR9-1HG, NR1H2, PIK3R3, PLA2G15, PRB1, PUM2, RPP38, SKP1, USP6NL, WDR83OS
